LJP007 HA1E 24H-dinaciclib-10
Homo sapiens, Enrichr library LINCS L1000 Chem Pert

Set type: genes differentially expressed after treatment with a drug or compound
Resource: https://clue.io/

Up-regulated or higher (120):
ACAA1 ADD3 ADGRF5 ADH1B ALDH5A1 ANOS1 APLP2 AQP1 AREG ASPN ATP6V1A BACE2 BCHE C1orf56 CADM1 CEACAM6 CERS6 CES1 CFB CFD CFI CHI3L1 COL4A5 CPD CSTA
CTSD CTSO CXCL10 CXCL2 CXCL3 CXCL9 CYP4B1 DACH1 EGR1 EREG ETV1 F11R FBLN1 FGFR3 FMO2 FNDC3B FOS FRY G0S2 GATAD1 GGCX GLUL GPM6A GPRC5A GUCY1A1
GZMB HCAR3 HP IDO1 IFITM1 IL1RN IL6 IL7R ISYNA1 ITPR1 KCNJ2 KRT13 KRT19 KRT8 LAMP3 LEF1 LGALS3BP LMO3 LOC100170939 LOC100272216 LYN METRN MSRB2 NEBL NR1H2
NR4A2 NTS ORM1 PCDH17 PCDH7 PCDH9 PECR PERP PHLDA1 PLAAT4 PLPBP PLPP2 POSTN PRF1 PRKAR2B PRKCB RBP4 RHOBTB3 ROBO1 S100A4 SCUBE2 SDCBP SELENBP1 SELENOP SERPINA3
SERPINF1 SERPINI1 SMA4 SOD2 SORBS1 SPARCL1 STC1 TENT5A TF THBD TIMP1 TMEM158 TSPAN6 TYROBP VTCN1 XAF1 XIST YME1L1 ZBTB35 ZNF331

Down-regulated or lower (65):
MKI67, RDH11, LBR, TGFB1I1, IGFBP4, KRT14, TXLNA, TIMM9, UBE2C, USP22, HSPA8, PFKP, MAPKAPK2, CD164, TP53, TENT4A, PACSIN3, TM9SF3, ACTB, PCLAF, SRGN, BIN1, HOXA10, NNMT, RBBP4,
CDC42EP3, CIT, DAB2, CLTC, CCT5, XBP1, CCNB2, HOXC10, BNIP3, CLTA, RPS4Y1, SFRP1, USP1, NXN, CD24, SMS, RBPJ, PAX8, STK24, TUBA4A, KRT6B, SRSF5, TUBB3, MARCKS, LDLR,
BASP1, TYMS, TPM1, RNPS1, FHL2, CCNA2, MELK, PCNA, CXCL12, PUF60, NUP62, ME2, KLK5, PSMG1, CDC20
